Set: CPC006 H1299 6H-salermide-120.0
Species: Homo sapiens
Database: Enrichr library LINCS L1000 Chem Pert
Set type: genes differentially expressed after treatment with a drug or compound
Resource: https://clue.io/

Up-regulated or higher (103):
COIL, TCERG1, CACNG5, DLEC1, SLC27A3, IGHM, CA4, CHD8, PTK2B, UBE2C, APOE, LAP3, ARID5B, BCLAF1, PHKB, NIPSNAP1, CCL25, DKK3, ARHGAP35, CDH3, SLC5A6, UBQLN2, DTNA, ZNF148, BNC2,
TAF4, COPZ2, GPR107, FSD1, XK, AKAP13, CLDN7, HNF4A, DSG2, NR3C1, HOMER2, NR4A3, SUB1, CALU, DICER1, AP2S1, ACTG1, ENDOU, CEP76, ITGA7, TLL2, ITPR1, CTRB2, FAM149B1, ZWINT,
TG, ATXN2L, ADH5, TJP1, ADAMTS7, ANKRD10, ALG8, CAPN10, CAPG, BBX, EN1, CARMIL1, KCNQ2, DGCR11, TBC1D1, SORBS3, CYP2R1, ZWILCH, TNFRSF11B, NOTCH1, ALPK1, DDX31, FOXM1, HDAC6, IGFBP1,
IL22RA1, ATP2B1, AGER, GRID2, CACNG4, ATP2B3, GK2, IVNS1ABP, FOXG1, CENPS, ZXDB, CD84, ICOS, ATP2A3, SMNDC1, MNAT1, ZXDC, ITGB5, UTP14A, FAIM, ARHGAP33, CCR9, ATOSB, AQP1, ATP2C1,
ITGB6, CPD, HAVCR1

Down-regulated or lower (50):
AAK1, ADGB, AIMP2, AKR7A3, ANKRD2, AP3S2, ASGR2, ATP2B2, ATP5MG, ATXN7L1, BBIP1, BLMH, BLNK, BLOC1S1, BTD, C6orf62, CALM1, CASQ2, CCL22, CCL5, CILP, CPNE6, CRYGC, CTAGE11P, DAXX,
DHRS2, DNTTIP2, GPRASP3, HCG4B, HESX1, HNRNPH2, IDH2, IKBKB, KYAT3, LINC00574, NALF2, PTPRCAP, RECK, RSU1, TLE1, TRAPPC3, ZNF839, ZNF84, ZNF862, ZNF91, ZNHIT1, ZNHIT6, ZP2, ZRSR2, ZSCAN12
